Organism: Homo sapiens
Source: Enrichr library RNAseq Automatic GEO Signatures Human
Set type: genes differentially expressed between conditions of a GEO RNA-seq study

Up-regulated or higher (250):
AFF3 AFG3L2 AGPAT5 AKAP1 AMIGO2 ANP32A APEX1 API5 ARHGDIB ATP13A3 ATP2B1 BAZ1A BCCIP BLMH BNC1 BRIX1 C2CD2 CA12 CAB39 CABLES1 CCDC47 CCDC86 CCT2 CCT3 CCT4
CCT5 CCT6A CCT7 CCT8 CDC25A CDC6 CEBPZ CHORDC1 CNIH3 CXCL8 DCAF13 DCBLD2 DCHS1 DDX1 DDX18 DDX21 DDX24 DKC1 DNAJA1 DNER DOCK4 EFTUD2 EIF2AK4 EIF3A EIF3B
EIF3D EIF3J EIF3M EIF4B EIF5B ENPP1 EPHB2 ERRFI1 ESF1 ESM1 EXOSC2 FARSB FEN1 FILIP1L FKBP4 FLT1 FMNL2 FOXG1 FRMD3 FRMD4A FTSJ3 G0S2 GART GBP1 GCLC
GCNT2 GGA2 GNL2 GNL3 GOLM1 GPATCH4 GTPBP4 GULP1 HEATR1 HK2 HMGA2 HNRNPF HSP90AA1 HSP90AB1 HSPA8 HSPA9 HSPD1 HSPE1 HSPH1 IFI16 IFI27 IFI44 IFI6 IFIT1 IFITM1
IGF2BP1 IGF2BP3 INTS13 IPO7 ITGA2 LACTB LAMB3 LAPTM4B LDHB LRPPRC LRRC58 LTV1 LYAR M6PR MAK16 MCC MCM10 MME MMP1 MRTO4 MSH2 MSH6 MTAP MX1 NAA25
NALF1 NASP NAT10 NET1 NFE2L3 NIFK NOC2L NOC3L NOL11 NOL6 NOL8 NOLC1 NOP2 NOP56 NOP58 NRIP1 NRP2 NSUN2 NUCLEOLIN NXPE3 OAS1 OAS2 PAK1IP1 PCDH7 PDCD11
PES1 PFKM PHF14 PID1 PLAU PLEKHA2 PLSCR1 PNO1 PNPT1 POLR1B POLR1C POLR1E POLR3A POLR3G POP1 PPIF PRLR PRPF38A PSMD13 PTDSS1 PTPN11 PUM3 PUS7 PYGL QTRT2
RAB27B RAI14 RCC1 RIGI RIN2 RIOK1 RIOX2 RMND5A RNF149 RORA RP11-382A20.3 RPF2 RPL4 RPL5 RPS2 RSL1D1 SAMHD1 SCUBE3 SDC1 SELENOI SERBP1 SERPINB2 SF3A3 SFRP1 SINHCAF
SLC25A32 SLC35F2 SLC35G1 SLC38A1 SLC5A6 SLC7A14 SMAP2 SPRED1 SSX2IP STARD7 STC1 STEAP1 STEAP3 STIP1 STX3 TAF4B TASOR2 TCP1 TEX10 TFAM TGFBR2 THBS1 TMEM158 TMEM200A TNC
TNFRSF10B TNIK TOP1 TPM1 TTC27 TXLNG UBA2 UQCRC2 USP7 UTP14A UTP18 UTP20 WASF3 WDR12 WDR3 WDR43 WDR75 WDR77 WLS WWC1 XRN2 YES1 ZC3H15 ZNF697 ZNF770

Down-regulated or lower (250):
AARS1, ACADVL, ADAM12, ADAMTS1, AHR, AKR1C1, AKT3, ALPK2, ANKRD1, ANKRD30B, ANLN, ANXA1, ANXA5, ARL6IP1, ARLN, ARSB, ARSJ, ASPM, ATL3, ATP2B4, ATP8B1, AXL, BEX1, C1R, C1S,
CALU, CAMK2D, CAV1, CAVIN2, CBX5, CCDC80, CCDC85A, CCN3, CCNA2, CCNG2, CD59, CD63, CD9, CD99, CDCA2, CDH11, CDK1, CDKN1A, CDKN2C, CDKN3, CENPE, CENPF, CEP55, CITED2, CKAP2,
CLIC4, CMKLR2, CNTROB, COL1A2, COL3A1, COL8A1, COPZ2, CPA4, CRABP2, CRIM1, CTSB, CTSC, CUL4B, CYLD, CYP1B1, DAB2, DCN, DDR2, DKK1, DLGAP5, DOCK5, DPP4, DSP, ECM1, EFEMP1,
ENPP2, EPHA4, ERCC6, ESYT2, EZR, FAM111A, FAM114A1, FAM20B, FAP, FAR2, FBN2, FGD4, FHL2, FKBP9, FLII, FN1, FST, FSTL1, FSTL3, FTH1, FTL, GALNT5, GAS2L3, GLG1, GPC1,
GPSM2, GRAMD2B, GREM1, GSN, HERC4, HIF1A, HJURP, HMGB2, HP1BP3, HTRA1, IGFBP3, IGFBP4, IGFBP5, IGFBP6, IGFBP7, IQGAP3, ITGBL1, JADE1, KCNMA1, KIF14, KIF20A, KIRREL3, KLF4, KPNA2, LACC1,
LAMB2, LBH, LHX9, LMNB1, LMO7, LOX, LUM, MALL, MAP1A, MASP1, MATN2, MET, MFGE8, MOK, MYLK, MYO1C, MYO1D, MYOF, MYPN, NEK2, NEK7, NES, NIPAL3, NNT, NQO1,
NRG1, NT5E, NTN4, NUCB2, NUCKS1, NUF2, OPTN, OXTR, P4HA2, PAM, PCDH18, PDE1C, PDE5A, PDGFC, PDGFRA, PEG10, PHKB, PIMREG, PLCB4, PLPP3, PMP22, PNMA2, PODXL, POGLUT3, PPP1R3C,
PRC1, PRSS12, PRSS23, PSAP, PSG2, PSG5, PTGFR, PTGIS, PTN, RAB3B, RAD21, RALGPS2, RASGRP3, RBMS3, RECK, RFLNB, RGMB, RGS4, RNF150, RPS6KA2, S100A10, S100A4, S100A6, SCARB2, SCD5,
SCN3A, SCN9A, SDC2, SEC31A, SEL1L3, SEMA3A, SEPTIN11, SERPINE1, SERPINE2, SGCB, SGCE, SGMS2, SH2D4A, SH3BGRL, SHCBP1, SHISA2, SHROOM3, SIM1, SIPA1L2, SLC38A2, SLC44A2, SLC7A11, SLIT3, SMIM14, SNTB2,
SORT1, SPARC, SPOCK1, SSTR1, STC2, STMN1, SULF1, SUN2, SVIL, SYNC, TAGLN, TCAF1, TENM3, TENT5A, TIMP3, TLE4, TM4SF1, TMEM47, TNFRSF11B, TOP2A, TRIM59, TXNRD1, UGDH, VCAN, WNT5A

Gene set: Epigenetic Enhancer Oncogenic Transformation GSE101241 1
Study: GSE101241
